CPC001 PC3 6H-cucurbitacin i-10.0
Homo sapiens, Enrichr library LINCS L1000 Chem Pert

Set type: genes differentially expressed after treatment with a drug or compound
Resource: https://clue.io/

Up-regulated or higher (111):
- ACTG1 (actin gamma 1)
- ADCY2 (adenylate cyclase 2)
- ADH5 (alcohol dehydrogenase 5 (class III), chi polypeptide)
- AK2 (adenylate kinase 2)
- ALDOB (aldolase, fructose-bisphosphate B)
- ANKRD17 (ankyrin repeat domain 17)
- ANO2 (anoctamin 2)
- ANP32A (acidic nuclear phosphoprotein 32 family member A)
- AP2S1 (adaptor related protein complex 2 subunit sigma 1)
- AP3S2 (adaptor related protein complex 3 subunit sigma 2)
- APEH (acylaminoacyl-peptide hydrolase)
- APOE (apolipoprotein E)
- ASRGL1 (asparaginase and isoaspartyl peptidase 1)
- ATP11A (ATPase phospholipid transporting 11A)
- BCAT2 (branched chain amino acid transaminase 2)
- BOP1 (BOP1 ribosomal biogenesis factor)
- BSPRY (B-box and SPRY domain containing)
- BTF3P11 (basic transcription factor 3 pseudogene 11)
- C11ORF48
- C2CD5 (C2 calcium dependent domain containing 5)
- C5 (complement C5)
- CA14 (carbonic anhydrase 14)
- CACNG4 (calcium voltage-gated channel auxiliary subunit gamma 4)
- CACNG5 (calcium voltage-gated channel auxiliary subunit gamma 5)
- CAPN10 (calpain 10)
- CBLL1 (Cbl proto-oncogene like 1)
- CCDC86 (coiled-coil domain containing 86)
- CCKBR (cholecystokinin B receptor)
- CCL25 (C-C motif chemokine ligand 25)
- CCND2 (cyclin D2)
- CD7 (CD7 molecule)
- CDH3 (cadherin 3)
- CDHR1 (cadherin related family member 1)
- CDKN1B (cyclin dependent kinase inhibitor 1B)
- CENPI (centromere protein I)
- CEP170 (centrosomal protein 170)
- CEP76 (centrosomal protein 76)
- COL1A1 (collagen type I alpha 1 chain)
- COL8A2 (collagen type VIII alpha 2 chain)
- COPZ2 (coat protein complex I subunit zeta 2)
- CPD (carboxypeptidase D)
- CROCC (ciliary rootlet coiled-coil, rootletin)
- CRTC3 (CREB regulated transcription coactivator 3)
- CRY2 (cryptochrome circadian regulator 2)
- DCAF10 (DDB1 and CUL4 associated factor 10)
- DCTD (dCMP deaminase)
- DICER1 (dicer 1, ribonuclease III)
- DNAH9 (dynein axonemal heavy chain 9)
- DRD2 (dopamine receptor D2)
- DYNC2LI1 (dynein cytoplasmic 2 light intermediate chain 1)
- DYRK2 (dual specificity tyrosine phosphorylation regulated kinase 2)
- EDEM1 (ER degradation enhancing alpha-mannosidase like protein 1)
- EI24 (EI24 autophagy associated transmembrane protein)
- EPHA3 (EPH receptor A3)
- EPOR (erythropoietin receptor)
- ERLIN1 (ER lipid raft associated 1)
- ESR1 (estrogen receptor 1)
- FAM149B1 (family with sequence similarity 149 member B1)
- FBXL12 (F-box and leucine rich repeat protein 12)
- FERRY3 (FERRY endosomal RAB5 effector complex subunit 3)
- FOXC2 (forkhead box C2)
- GAA (alpha glucosidase)
- GLP2R (glucagon like peptide 2 receptor)
- GRID2 (glutamate ionotropic receptor delta type subunit 2)
- GULP1 (GULP PTB domain containing engulfment adaptor 1)
- HEMK1 (HemK methyltransferase 1, mitochondrial release factors N(5)-glutamine)
- HMX1 (H6 family homeobox 1)
- HOMER2 (homer scaffold protein 2)
- HSD17B11 (hydroxysteroid 17-beta dehydrogenase 11)
- HSP90B1 (heat shock protein 90 beta family member 1)
- HSPH1 (heat shock protein family H (Hsp110) member 1)
- IFNA2 (interferon alpha 2)
- IGHM (immunoglobulin heavy constant mu)
- ITPR1 (inositol 1,4,5-trisphosphate receptor type 1)
- JUN (Jun proto-oncogene, AP-1 transcription factor subunit)
- KIF5C (kinesin family member 5C)
- LAP3 (leucine aminopeptidase 3)
- LIMCH1 (LIM and calponin homology domains 1)
- MAIP1 (matrix AAA peptidase interacting protein 1)
- MELK (maternal embryonic leucine zipper kinase)
- MNAT1 (MNAT1 component of CDK activating kinase)
- ODR4 (odr-4 GPCR localization factor homolog)
- P4HA2 (prolyl 4-hydroxylase subunit alpha 2)
- PAGR1 (PAXIP1 associated glutamate rich protein 1)
- PAX4 (paired box 4)
- PHGDH (phosphoglycerate dehydrogenase)
- PLCE1 (phospholipase C epsilon 1)
- PSMB5 (proteasome 20S subunit beta 5)
- PTK2B (protein tyrosine kinase 2 beta)
- RAD50 (RAD50 double strand break repair protein)
- REEP5 (receptor accessory protein 5)
- RGS5 (regulator of G protein signaling 5)
- S100A13 (S100 calcium binding protein A13)
- SLC27A3 (solute carrier family 27 member 3)
- SMC1A (structural maintenance of chromosomes 1A)
- SNCA (synuclein alpha)
- SORBS3 (sorbin and SH3 domain containing 3)
- SOX11 (SRY-box transcription factor 11)
- TAF1A (TATA-box binding protein associated factor, RNA polymerase I subunit A)
- TAF4 (TATA-box binding protein associated factor 4)
- TCERG1 (transcription elongation regulator 1)
- TFDP1 (transcription factor Dp-1)
- TGM3 (transglutaminase 3)
- TOR4A (torsin family 4 member A)
- TRIM13 (tripartite motif containing 13)
- UBE2C (ubiquitin conjugating enzyme E2 C)
- UBQLN2 (ubiquilin 2)
- UNC93B1 (unc-93B1 regulator of TLR signaling)
- VWA7 (von Willebrand factor A domain containing 7)
- WASHC3 (WASH complex subunit 3)
- ZNF586 (zinc finger protein 586)

Down-regulated or lower (68):
VCP, DTX2, AGGF1, CCDC40, HNRNPH3, DICER1, CEP57, HLA-DMA, ALDH7A1, ACSBG1, CDK10, AMACR, RUVBL1, DRAM1, RADX, LINC01565, ABCF2, KLHL22, HAB1, ACAA1, CTTN, DRD2, AKTIP, VAT1, DNASE2,
CCDC33, GFPT1, DCP1A, B4GALT7, ETF1, CCND3, LDAH, AURKA, COPB2, CLINT1, YWHAH-AS1, TOP2A, TEAD3, AMH, ANK2, ANAPC5, RECK, FDFT1, STAT5B, BHLHE40, EPHA4, EED, ID4, H2AC6, CASP10,
ADCY9, OTUB1, EGFR, DEGS1, ECEL1, ATF1, NUS1P3, IL21R, CRB1, MAPKAPK2, ATP6V1F, DAB1, RRN3, MTERF3, MTCL1, LSR, COL10A1, LHCGR
